Organism: Homo sapiens
Source: Enrichr library LINCS L1000 Chem Pert
Set type: genes differentially expressed after treatment with a drug or compound
Resource: https://clue.io/

Up-regulated or higher (39):
- DYRK2 (dual specificity tyrosine phosphorylation regulated kinase 2)
- GAR1 (GAR1 ribonucleoprotein)
- NEU2 (neuraminidase 2)
- ATXN2L (ataxin 2 like)
- NR3C1 (nuclear receptor subfamily 3 group C member 1)
- TEAD3 (TEA domain transcription factor 3)
- AFF1 (ALF transcription elongation factor 1)
- APOBEC3A (apolipoprotein B mRNA editing enzyme catalytic subunit 3A)
- EPB41L1 (erythrocyte membrane protein band 4.1 like 1)
- ARPC4 (actin related protein 2/3 complex subunit 4)
- GP9 (glycoprotein IX platelet)
- EGFR (epidermal growth factor receptor)
- CHEK1 (checkpoint kinase 1)
- GINS3 (GINS complex subunit 3)
- SLC37A4 (solute carrier family 37 member 4)
- NOX1 (NADPH oxidase 1)
- CPNE6 (copine 6)
- PHC1 (polyhomeotic homolog 1)
- APOE (apolipoprotein E)
- NR3C2 (nuclear receptor subfamily 3 group C member 2)
- ATP6V0E1 (ATPase H+ transporting V0 subunit e1)
- RAB27A (RAB27A, member RAS oncogene family)
- ACOX1 (acyl-CoA oxidase 1)
- DPT (dermatopontin)
- APOOL (apolipoprotein O like)
- MFNG (MFNG O-fucosylpeptide 3-beta-N-acetylglucosaminyltransferase)
- DCAF11 (DDB1 and CUL4 associated factor 11)
- CYP1A2 (cytochrome P450 family 1 subfamily A member 2)
- NR4A3 (nuclear receptor subfamily 4 group A member 3)
- API5 (apoptosis inhibitor 5)
- KLK13 (kallikrein related peptidase 13)
- ITGB4 (integrin subunit beta 4)
- KLHL20 (kelch like family member 20)
- ADCK2 (aarF domain containing kinase 2)
- SMC3 (structural maintenance of chromosomes 3)
- DMAC2 (distal membrane arm assembly component 2)
- KRIT1 (KRIT1 ankyrin repeat containing)
- RAP1GAP (RAP1 GTPase activating protein)
- AK2 (adenylate kinase 2)

Down-regulated or lower (84):
SMNDC1, ASPN, NNT, CACNB1, DNM1, ARID5B, CREB3L1, DSG2, SDHB, AICDA, HFE, BLOC1S1, CARMIL1, FBXL12, CALM1, BTG3, DHDDS, JUN, ANGPTL2, DNAI2, ABHD2, BATF, PLSCR3, ATG9A, SORBS3,
H4C4, FN1, ADH5, SEC61A2, FAM149B1, NOTCH1, CALCRL, AOX1, AMDHD2, BHLHE40, CAV2, DMAC2L, CCR9, CD84, MTERF3, CHD8, CENPC, DDX19A, AMACR, EML3, LPGAT1, ABCA6, ARID4A, AQP1, PTK2B,
HDGFL3, CDC42, FPGS, NUDT21, CACNA1I, HDAC6, NAXD, RUVBL1, ARPC2, B3GALT1, GYS1, ABCC3, ALX3, ZKSCAN5, SH3BP5, HESX1, DAG1, AK2, CCL5, EIF1B, CCHCR1, ABCA5, ARID4B, CROCC, CDH10,
BUB1, DCAF6, C2orf72, PPP2R5A, ABCF1, MNAT1, LHX1, EHMT1, ZNF586

Set: CPC006 OV7 6H-16-hydroxytriptolide-0.08
